Crispri Prancr Epidermal Homeostasis GSE125400 1
Homo sapiens, Enrichr library RNAseq Automatic GEO Signatures Human

Study: GSE125400
Set type: genes differentially expressed between conditions of a GEO RNA-seq study

Up-regulated or higher (250):
ABLIM3, AC004967.7, ACER2, ADGRF4, AFAP1, AL513122.1, ALG2, AMPD3, ANKRD52, ANXA2, AOPEP, AP1M1, ARF3, ARID3A, ARID3B, ARL8B, ATOSB, ATP6V0C, ATP6V0E1, B4GALT3, BCL2L13, BICD2, BLCAP, BLZF1, BRF2,
BSDC1, BTBD9, BUB3, C5orf63, CARINH, CASP4, CCDC117, CCDC32, CDKL5, CEACAM1, CHFR, CHIC1, CHMP1B, CHMP6, CLTA, CLTB, CNPPD1, CORO1C, COX7A2L, CPEB2, CSF1, CSRNP1, CTNNB1, CYB5R1, CYTH1,
DAPP1, DCP1A, DDA1, DDX49, DENND11, DENND3, DHRS7, DNAAF9, DNAJB2, DSG2, DUSP10, DUSP16, DUSP3, DYNLT3, DYSF, EGF, EIF1AD, EIF4E3, EIF4EBP2, ELOA, EMC3, EME2, ENPP4, ENTPD7, EPB41,
FAM120AOS, FAM222B, FAM234B, FEM1A, FGD4, FICD, GABARAPL1, GBA2, GCNT2, GDAP1, GFM1, GGA3, GOSR2, GPATCH3, GPR157, GSTO1, H2BC12, HIF1AN, HSD17B10, IDS, IFT20, IGBP1, IL18, KCTD10, KCTD11,
KCTD21, KCTD5, KIAA0930, KIAA1217, KLHDC3, LHFPL2, LIG4, LIMK1, LMBR1L, LPIN3, MAP2K4, MAP4, MAP4K4, MAPRE3, MDH2, MED8, MGLL, MICB, MMP15, MRTFA, MTMR9, MVP, MYO1E, NECAP1, NEFL,
NEU1, NKIRAS2, NSF, OPHN1, OR7E38P, ORMDL2, OSTC, P4HA2, PAPPA, PDLIM5, PEDS1, PEX19, PIP5K1C, PLD5, PLEKHM1, PLS3, PMAIP1, PPFIBP1, PPM1F, PQBP1, PSKH1, PSMD8, PSMF1, PTEN, PTK2B,
PTPRK, PYHIN1, RAB8B, RAPGEF2, RASA2, RETSAT, RGS12, RIOK3, RNASE7, RNF10, RNF114, RNF144B, RNF185, RNF216P1, RNF43, RP11-550F7.1, RP11-641D5.1, RPS20, RPS6KB2, RSAD2, RTCB, RTF2, RTL9, RUSC2, SACK1F,
SDCBP2, SDHAF2, SEC24C, SESN2, SETBP1, SH3BP5L, SLC16A2, SLC25A30, SLC35D2, SLC46A1, SLC67A2, SLFN5, SMG7, SMIM22, SNAPC3, SNX1, SOCS7, SPHK1, SPOCD1, SPR, SRPRA, STK40, STX12, STYK1, SYNPO,
SYS1, TBC1D22B, TDG, THRB, TMCC1, TMCC3, TMEM208, TMEM265, TMEM87B, TNFAIP1, TOLLIP, TP53INP2, TPMT, TPRG1L, TRADD, TRAF6, TRAPPC14, TRIB1, TRIM16L, TSC22D2, TTC1, TTC38, TUBA1A, TUSC2, UGCG,
ULBP3, UNC13B, UQCRB, VAMP7, VAMP8, VCL, VMA12, VRK3, WBP1L, WBP2, WDR47, WHR1, XKR8, YBX3, YIPF1, YIPF4, ZBTB47, ZFAND3, ZMAT2, ZNF267, ZNF3, ZNF540, ZNF622, ZNF91, ZSWIM4

Down-regulated or lower (250):
ABCB10, ACY1, ADGRB2, AEBP1, ANLN, ARHGAP11A, ARHGAP23, ARHGEF19, ARHGEF39, ARL6IP6, AS3MT, ASPM, ATAD2, ATP8B3, BARD1, BCAM, BEND3, BGN, CAPRIN2, CCDC74A, CCDC88A, CCNA2, CCNF, CDC20, CDC25A,
CDC50B, CDCA2, CDCA3, CDCA7, CDH4, CDT1, CELSR3, CEMIP, CENPE, CENPF, CEP44, CEP57L1, CFAP97, CHDH, CHSY1, CIP2A, CKAP2, CNTN1, COL8A1, CPAP, CRYBG1, CTD-2369P2.12, CTDSPL2, CUL7, CXCL14,
CYS1, DCAKD, DDIAS, DENND4B, DHFR, DHFR2, DHTKD1, DNM1, DOLPP1, DONSON, DPY19L1, DPY19L3, DROSHA, DSN1, DTL, DUT, DYNC2I2, E2F2, EBF4, EFS, EMC9, ENTPD2, ERLIN2, ESPL1, FAM120A,
FANCA, FANCD2, FANCG, FBLN1, FEN1, FGFR3, FOS, FOSB, FOXQ1, FRS2, FXYD6, FZD2, GAS2L3, GEN1, GGH, GINS1, GLT8D1, GMNN, GMPR2, GMPS, GPAM, H2AX, HELLS, HINT3, HJURP,
HMGB1, HMGB1P5, HMGB2, HMGN2, HNRNPDL, HSPA12A, INCENP, ISM1, KANK2, KIF14, KIF20A, KIF20B, KIF22, KIF23, KIF5B, KIF7, KPNA2, KREMEN2, KRT16P3, KRT16P4, KRT16P6, LGALS9C, LIN9, LMNB1, MAP3K12,
MAP3K14, MAP6, MAPK6, MBLAC2, MCM3, MCM6, MCM8, MDK, MEGF6, MGAT2, MIB1, MIF4GD, MIS18BP1, MPHOSPH9, MROH6, MSH6, MSI2, MTMR6, MYBL1, MYBL2, NAA50, NCAPD3, NEURL1B, NFAT5, NLGN2,
NRK, NT5C, NTM, NUF2, NUP54, NUSAP1, OGFRL1, ORC1, P3H3, PDCD4, PDIA4, PHF19, PHTF2, PIANP, PIK3R1, PIMREG, PLAT, PM20D2, POGLUT3, POLA1, POLA2, POLE, PPP1R1B, PPP2R3B, PPP5C,
PRKD3, PSRC1, PTER, PTP4A3, RAB10, RAD1, RAMP1, RAVER1, RBMX, RFC2, RIBC2, RIN1, RMI1, RP11-382A20.3, RRM1, RUMY2, SACK1D, SANBR, SCARA3, SCARF2, SCMH1, SCN4B, SEMA4A, SEPTIN4, SESN3,
SEZ6L2, SLBP, SLC16A5, SLC2A3, SLC43A3, SMC3, SMO, SOX11, SPAG5, SPIN4, SPRY1, SPTLC3, SREBF1, STT3B, SYN1, TAF4B, TAF5L, TCF19, TFAP4, TFDP2, TIMELESS, TIMM10B, TIPE1, TJP2, TMPO,
TNFSF12, TNNI2, TNRC6B, TONSL, TOP2A, TSPAN9, TTC21B, TTLL7, TUBGCP4, TYK2, TYMS, UBE2C, UBE2S, UCHL5, UHRF1, USP1, USP39, USP51, VRK1, WNK1, YY2, ZFP36L2, ZGRF1, ZNF367, ZRANB3
